B3GNT4
Homo sapiens, CM4AI KOLF21J CRISPRi Gene Perturbation Atlas, Harmonizome

Up-regulated genes (259):
INKA1, BAHCC1, OR2F1, CHRNA10, TRADD, PML, ZBTB17, TMEM91, NLRP7, TACR2, TMEM209, TLR8, P2RY2, LAMP5, CTAGE9, SCAMP3, TMSB10, RNASE6, LANCL3, PRF1, PRLH, HAUS3, MYADML2, ETNPPL, CRYBB2,
ABLIM3, ARHGEF37, C3orf80, FAM181B, GABRA6, NANOS3, HR, LBP, LILRB3, CNDP2, IL2RA, ZDHHC5, DAW1, ISLR2, SPMIP2, ALDH8A1, C9orf57, CXorf65, PYHIN1, LYZL1, ASB4, EBF3, KLHL10, CACNG2, FOLR3,
THBD, CDKN2B, EVPL, GALNT2, BIN2, MYO18A, REM2, ERICH3, ECM2, YIPF5, ANKRD40CL, TUBA4B, POU2F3, CFAP70, ASPDH, KLK11, FITM1, CD300H, WNK4, SERPINB8, TUBB8, RGPD3, B4GALNT1, ARHGEF19, AXDND1,
CCDC170, HECW2, RIGI, BTBD19, N4BP1, TSSK6, NPAS4, GML, VPREB3, SPMAP2L, LRRN4, PLET1, ABL1, OTC, ETV7, LITAFD, DAGLB, APOL1, ABHD1, TNS4, NOTO, CBX1, PTOV1, NFILZ, ARSI,
ADAMDEC1, MS4A5, TLDC2, MUSTN1, TBC1D28, KLF15, GPR75, ARHGAP6, SLC26A8, CAPN11, AGBL4, MSR1, FMR1NB, SPPL2A, PRMT6, HLA-DQA1, SMC1B, MYOCOS, ZBTB42, GNGT2, MCM7, TYR, C1R, NR1I3, GUCY1A1,
NDP, MPIG6B, GBA3, PNPLA1, GLIPR1L1, FGF8, AIFM3, TRIM14, AOC3, DYNLT2, LCNL1, OPRK1, AKR1A1, C1QL2, TNFRSF18, ADGRF5, CALR3, PCP2, CXCL14, CRIP1, PCDH12, KIF18A, ASPA, IZUMO4, PRR35,
SH3TC1, XCL1, ITIH6, LAMB4, XPNPEP2, ODF1, PLEK2, MORN5, CTTNBP2, CA4, ARHGDIG, AGT, LOC124900192, BSND, GUCY2D, UROD, MAGEA2, BMI1, SNRPA1, OPRL1, MROH5, ACADL, GSC, TREM1, ZNF518B,
COL18A1, CLEC4D, PGBD4, SLURP2, RNASEL, MGAT4D, MAS1, ICAM5, AKNAD1, SNW1, CD160, FAM240B, PIGF, C17orf107, CYP2J2, TMEM232, GLT6D1, GGN, TRPM5, MMP28, FGF21, BMP1, FAM240A, TRPA1, SRSF11,
IRF2BPL, MIP, EBF2, RASGRP3, CX3CR1, WFDC1, MS4A13, EPGN, HSBP1L1, NPNT, HUS1B, APOBEC4, GLB1L, TMEM187, SYT5, LRRC25, ELAVL3, PGAP6, POMP, SRL, NCF1, SLCO2B1, GBP7, CCDC85C, CASP4,
TLR1, COL20A1, PMCH, ENPP3, HCRT, TAS2R40, NAT16, SSTR3, SLC10A4, WFDC6, ASCL2, IL2RB, WDR13, MILR1, VMA21, AIMP2, ARHGAP25, SOX1, PAQR6, LASP1, MAGED2, CX3CL1, PSG8, ING4, OOSP1,
CLRN2, GIP, ZNF554, KLK4, NIBAN2, AMER2, ARHGEF15, MAPK15, AZU1
